# GSE189356 3 V 4 DEXAMETHASONE MOUSE

Organism: Mus musculus
Source: Enrichr library RummaGEO DrugPerturbations 2025
Set type: genes differentially expressed after treatment with a drug or compound
Resource: https://rummageo.com/

Up-regulated or higher (10):
- Acbd7 (acyl-Coenzyme A binding domain containing 7)
- Ciita (class II transactivator)
- Dstyk (dual serine/threonine and tyrosine protein kinase)
- Fam167a (family with sequence similarity 167, member A)
- Fam227a (family with sequence similarity 227, member A)
- Fat1 (FAT atypical cadherin 1)
- Faxc (failed axon connections homolog)
- Mast4 (microtubule associated serine/threonine kinase family member 4)
- Ptpn13 (protein tyrosine phosphatase, non-receptor type 13)
- Ttc23l (tetratricopeptide repeat domain 23-like)

Down-regulated or lower (22):
- Angptl3 (angiopoietin-like 3)
- Arhgdib (Rho, GDP dissociation inhibitor beta)
- Basp1 (brain abundant, membrane attached signal protein 1)
- Bex4 (brain expressed X-linked 4)
- Brms1 (breast cancer metastasis-suppressor 1)
- Cisd3 (CDGSH iron sulfur domain 3)
- Cyp51 (cytochrome P450, family 51)
- Efcab6 (EF-hand calcium binding domain 6)
- Ldha (lactate dehydrogenase A)
- Lrrc17 (leucine rich repeat containing 17)
- Ly6g5b (lymphocyte antigen 6 family member G5B)
- Mcub (mitochondrial calcium uniporter dominant negative beta subunit)
- Mid1ip1 (Mid1 interacting protein 1 (gastrulation specific G12-like (zebrafish)))
- Pgam1 (phosphoglycerate mutase 1)
- Pgk1 (phosphoglycerate kinase 1)
- Ramp1 (receptor (calcitonin) activity modifying protein 1)
- Rnf223 (ring finger protein 223)
- Slc13a5 (solute carrier family 13 (sodium-dependent citrate transporter), member 5)
- Sqle (squalene epoxidase)
- Ssu72 (Ssu72 RNA polymerase II CTD phosphatase homolog (yeast))
- Ush1g (USH1 protein network component sans)
- Wnt4 (WNT family member 4)

Study: GSE189356
